Organism: Mus musculus
Source: Enrichr library RNAseq Automatic GEO Signatures Mouse
Set type: genes differentially expressed between conditions of a GEO RNA-seq study

Up-regulated or higher (250):
Atg14, Fzd4, Ppp1r1b, Yap1, Fasn, Dynll2, Igfn1, Timp2, Grm4, Plekhf1, Kirrel1, Ccn2, Hspg2, Mst1, Fxyd1, Crocc2, Whrn, Atxn7, Cd63, Col18a1, Trib1, Tent5a, Ptger1, Paqr5, Gm15823,
Cdadc1, Aqp1, Ddr1, Aldh1a2, Cdh3, Crispld2, Serpind1, Cyp1b1, Notch4, Txnip, Evi2, Gm11652, Gas6, Ereg, Gm15470, Lrfn3, Pcx, Tep1, Spry4, Drc7, Ptpn1, Nfe2l1, Pnma8b, Msx1, C1qtnf1,
Nuak1, 4933427D14Rik, Lgals3bp, Col4a4, Srebf1, Mtrnr2l7, Rdh5, Pigt, Myof, Midn, Cdc42bpg, Micos10, Prr32, Ece1, Adipor2, Nfkbia, Acta2, Pcolce, Gm5124, Dmpk, Slc22a8, Gfpt1, Angptl2, Vwf, Baz1a,
Ahcyl1, Slfn4, Samd7, Slc22a6, Pdyn, Pla2g5, Tceal6, Abca4, Gm13736, Fgf18, Lig1, Plekha6, Trim62, Gm43384, Clic6, H2-Ab1, Cuedc1, Dnah2, Dmp1, Mapk4, Eml3, Sfrp1, Plbd2, Svil, Dock6,
Casc3, Kcne2, Ptgds, Fam124a, Iffo2, Myh11, Plin4, Mtcl1, Cfap65, Gm13369, Slc38a1, Fam177a2, A2m, Fgd6, Lamp5, Gm34727, Bcam, Thbs1, Nrsn2, Vwa5b1, Tns1, Cish, Ehd2, Col1a2, Cped1,
Plxdc1, Wfikkn2, Zfp366, St6galnac2, Atf1, Mgp, Gm13889, Cux1, Naaladl1, Syp, Dynlrb2, Slc26a7, Rims4, Crtap, Tra2a, Ptpn5, Rnf213, Igf2, Col8a1, H2-T24, Wdr86, Fmod, Myo10, Znhit6, Xkr7,
Ccdc9, Col3a1, Slc4a5, Lrrc71, Utp14b, Ntf5, Cox6b2, Dysf, Mia, Gm2810, Cpt1a, Folr1, Sgk1, Aldh2, Egr2, Bcl2l1, Kcne4, Foxp4, Prdm12, Ddit4, Bgn, BC067074, Slc6a20a, Cd3d, Kank2,
Kcnh2, Col8a2, Spint2, Lnx2, Plxnd1, Slc4a11, Sfn, Zic5, Zfp609, Egr1, Lamc1, Fos, Igfbp2, Hnrnph3, Arc, Notch2, Creb3l1, Mfrp, Gal3st2b, Aebp1, Ankdd1a, Evl, Col9a3, Kcnt1, Pitpnm3,
Acacb, Abhd14b, Cimap3, Anpep, Eln, Hr, Mrc2, Serping1, Gm8797, Igsf9b, Slc5a6, Tmem44, Eif3b, Hivep1, Ace, Map3k9, Sod1, Dusp5, Myo7a, Tgfbi, Grik3, Sh3rf2, Otx2, Prss55, Itpr3,
Gm6254, Bmp6, Pcdhgb6, Cyb5r2, F5, Tinagl1, Atp2b2, Amigo1, Cldn2, Ttc21a, Stab1, Phf12, Ift52, Loxl1, Grhl3, Gm7729, Adgra2, Plxnb2, Cavin1, Lama1, Rerg, Ptgfrn, Tnfrsf1a, Znrf1, Epcip

Down-regulated or lower (250):
Spink8, Kcnt2, Anks1b, Dynlt5, Chst9, Gria2, Zfp119a, Cog5, Sub1, mt-Co3, Gm28437, Pex5l, Aif1, Nabp1, Triqk, Atp6v1a, Sertm1, B3galt2, Ccdc107, 4930442H23Rik, Tcta, Vmn2r69, Cdca4, Bche, Capza2,
Gm16464, mt-Atp6, Hpca, Gucy2e, Ndst4, Zkscan4, Zdhhc2, Nalf1, Gm10177, Iqcj, Npy2r, Glipr1, Duxf5, Gm15484, Kctd4, Lrrn1, Gm18791, Arpc5, Cibar1, Eloc, Tysnd1, Grp, Tmtc2, Igip, Gas1,
Zfp931, Tas2r108, mt-Co1, Gm5862, Vps29, Ndst3, Schip1, Egfem1, Col6a4, Gmfb, Gm29394, Mal, Mylip, Trmt5, Bub1b, Rspo3, Ceacam1, Stk3, Ppp4r4, Bmi1, Mlkl, Eral1, Sphkap, Tceanc, Trim13,
Dkk3, Cdk17, Sprn, Cyp7b1, AW822252, 5031410I06Rik, Mex3b, Gm20541, Gask1b, Gm17936, Gabra5, Trhr, Pcdh20, Id2, Akain1, Arl15, Colgalt2, Mpc1, Neurod6, mt-Nd1, Flrt3, Ptbp2, Gm21742, Zfp938, Gm6611,
Gemin4, Zfp647, Ptprj, Nr2f6, Abcd2, Rnf212, Lrp1b, Cnr1, Ttc39c, Tmub1, Kcnj2, Tdo2, Smc2, Dema1, Opalin, Gm12369, Gk, Cutc, Zpld1, Gm3752, Zfp143, Chn1, Lrrc57, Otub2, Ano3,
Ppp1ccb, Spcs1, Cabp7, Cenpw, Dtwd2, Map6d1, Krt73, Gm20518, Mal2, Gm2423, Gm14425, Prkdc, Uba52rt, Naa11, Zfp729a, Tktl2, Ppp3ca, Iqgap2, Plag1, Zbtb18, Lpxn, Acvr1c, Bub3, Hexb, Rwdd1,
Slitrk2, Gpr22, Kcnrg, Spata31f1a, 1700028K03Rik, Gm3696, Pter, D030056L22Rik, Htr5b, Ttpa, Gm10123, Ciao1, Trim59, Rps6, Lrrc40, Wdr5b, Il1rap, Mindy3, 1700019A02Rik, Crbn, Pus3, Ndufc2, Etv1, Kcnd2, Gm14392,
Mterf2, Abracl, Lix1, Gnaz, Mc4r, Drd5, Sass6, Gvin2, Eps15, Slc9a2, Kctd16, Gm29013, Abi1, Cadps2, Lrrtm4, Usp39, Arhgef28, Ckap2l, Nudt21, Ppa1, Epha4, Tmem200a, Mturn, Gm15515, Mrpl23-ps1,
Tipin, Calhm5, Bcl2l15, Cenpp, Tuba8, Gm7334, St18, Slc2a13, Gng10, Trpc6, 4921528I07Rik, Arl14ep, H2az1, Pecam1, Rasa1, Rlig1, Cfap418, Hpdl, Gm7658, Kbtbd8, Zfp810, Zc4h2, Tmsb4x, 2410002F23Rik, 2610042L04Rik,
Calb1, Thg1l, Ccn3, Gm10146, Tmem161b, Ly86, mt-Nd3, Smim15, Gm12892, Mtln, Tpst2, Glrb, Spidr, Gm2026, Tafa1, Rbm46, Tspan13, 1110032F04Rik, Hopx, Atp5mc2, Dynll1, Capn3, Nrde2, Osgepl1, Mmd2

Gene list: Identify Common Targets Gsk3 GSE84302 2
Study: GSE84302
